Organism: Homo sapiens
Source: Enrichr library L1000 Kinase and GPCR Perturbations
Set type: genes differentially expressed after knockdown, knockout, mutation or overexpression of the named gene
Resource: https://clue.io/

Up-regulated or higher (300):
PPIP5K1, CEBPB, URB1, TNPO2, BIRC3, GAPDHS, SIGLEC8, ST8SIA3, PLCH2, SNN, DCAF4, ABCD1, TCEAL4, OXCT2, RAD51B, GAB1, SP100, SNX13, GPR32, COQ9, ASB1, HTR4, ATP2B3, GLRA1, NPY6RP,
MAS1, PAPOLB, LGALS13, MED25, BSPRY, LCOR, NADK, FCGR1A, IMPG2, GOLGA8G, ZNF835, KLF17P1, P2RX3, MROH9, NOVA2, OSBPL7, KIF1A, TAF7L, HES2, DGCR5, B3GALT2, CHRM4, ZKSCAN5, MEAF6, MTNAP1,
IRGQ, SLAMF8, OAZ1, IRAK3, B3GAT1, PRDM16, ERN1, GUCY2C, MTOR, DOP1A, C5AR2, MRPL41, SLC34A1, SP3P, SSBP2, ZNF460, RGR, SPAM1, FJX1, KCNB2, HOXA6, EPM2A, RNFT1, TRAPPC13, COL19A1,
OR2H2, RHO, MAPKAPK5-AS1, RAPGEF4, RASGRP2, SPRYD7, FANCE, MGAT4C, COL4A6, OTOF, ZNF614, DTX3, RSRP1, NEUROD6, TACR1, KRTAP5-9, RYR3, ZNF79, CACNG3, RBPJL, STX6, TUBAL3, FGF23, GCM1, SF3B1,
LARGE1, ASMTL-AS1, DEPDC5, SYT5, ETV3, MATN1, GPR45, CCDC121, GP5, MIP, PIK3CD, TEX13A, HS6ST1, ZNF214, GPR75, ATF3, NXN, SEMA3D, ST3GAL2, C13ORF41, RSPH14, HADHB, PPARD, TBC1D2B, GPA33,
TAC3, FRMPD4, KIF16B, PACRG, JAK3, TBC1D30, ZFHX2, SSPN, OR3A2, LAMB4, RPL7, ALOX12P2, CDKL5, BLZF1, TMSB10, NTSR2, ZBTB43, IBA57, ZNF324, DRD4, THRB, TRPC5, BARX1, KCNIP2, AKAP13,
MTHFR, HTR5A, IRS4, EXTL1, GH2, KIF25-AS1, RPL35A, CACNG5, WNT8B, PRDM9, ONECUT1, LPL, MLN, GUK1, PMS2P4, CYP2U1, EHF, IL36R, SPINK4, GRIN2B, MUS81, BBS9, LOC100130354, OPN1SW, MCF2,
ZC3H14, EPOR, KLHL35, DCAKD, HOXD12, TBC1D22B, PDX1, ANKRA2, RBBP9, RIMS2, LOC100131510, ZNF254, PRX, NPY2R, SEMA6A, ZNF154, CSNK1E, GRIA4, CDX1, MYLK3, HNF4A, HHLA1, SLC30A4, PLA2G2E, NECTIN1,
TNR, RPS17, TEX15, NPY4R, ADGRB1, B4GALT1, ZNF302, NPR1, CRYBA2, TNNI3K, GNL3LP1, TRIP11, ZBTB6, PROP1, CRYBG2, TAAR5, OR2F1, TNS4, IFNA2, CX3CR1, LTF, FOXL1, GLP1R, ERC2-IT1, AGAP2,
PRR15L, TSSK1B, ZFP2, ZIM2, HTR2C, ZNF112, OR7E19P, GFRA2, H2BC15, ESS2, SEMA4F, PCDHA2, HCFC1, CHRNA4, PI4KA, CPLANE2, NEU2, PPIL2, FGFR2, ITPKA, TDRD1, RALYL, MIER2, GABRR1, LY6G6E,
CLTCL1, H2BC11, GTPBP1, SPAG11A, CHRNE, NAA40, TNFSF11, ZNF586, RPL13, TAF1C, BTNL3, ZNF771, DRD3, SCAPER, TBX1, APLP1, ATOSB, TRIM23, ZKSCAN3, PURG, RGS6, CHRNB4, ANGPT2, DNAJC28, MYO7B,
OMD, CNTFR, CDADC1, SEMA3F, SLC10A2, SSTR3, GPR27, AVPR1A, S1PR5, LOC100294145, FGF16, SCN2B, DIO2, CATSPERG, ZZEF1, CRTAC1, HCG9, PIGZ, HOXB1, TLX2, MCF2L-AS1, MAP3K13, FLT3, GNRH2, ZNF225

Down-regulated or lower (300):
GDF15, KIR2DS5, CYTH3, TBXAS1, ANXA4, RPL39, FOXM1, CST8, BTBD2, SKP2, AGFG1, CASC3, ATP2B1, YBX3, PRKCG, DCTN5, CHAF1B, PRKAA1, BIRC5, CENPI, TINF2, RAB1A, GPR137, MSL2, KCNC2,
G6PD, CMTR1, COTL1, PRKRA, ADAM15, RHBDD3, STARD8, HSPB1, QPCTL, LSM4, RPS14, SENP3, GATA1, DDC, GPBP1L1, OPRL1, ELF2, SKIC8, CSRP1, PPIH, IARS2, EIF2S2, C1QBP, PHGDH, SIRAL2,
RNF38, CLTB, GTSE1, KRT35, NME1, TIMELESS, TXNL4B, TMCO1, OR12D2, TOMM22, DYRK1A, FANCA, YARS2, GLUD1, ASPM, SCIN, RPS4Y1, PARD3, IKZF2, SNX29, PLD1, LOC399904, GPRC5B, PPIC, DENND4B,
ABCB11, SZRD1, TFPI2, EXOG, CHMP7, NUP155, MRPS7, AUP1, OSGIN2, PLK4, TWF1, SPAG5, ARHGAP15, AOX1, TMEM212, RNF2, LDLR, PXMP4, THADA, CDC25B, DTYMK, PANK4, TNPO3, VPS26C, SFT2D2,
ENOX2, SNX4, PSMD13, CCDC9, ADAM20, SNRNP40, RAD54B, ZGPAT, CNOT9, SQSTM1, ZNF609, PKMYT1, SP3, TOP3A, ARMC8, MAP2K2, H3-4, STK11, PSME1, URB2, PSMC3IP, SPR, IGFALS, PARP12, MAZ,
LSM5, COL18A1, UBAP1, UGDH, FKBP2, PSMB6, CPA2, ZIC4, MAP3K12, ANXA1, TJP1, UCP3, ACOX3, USP19, KBTBD2, BTF3, EIF3M, PRRG2, IKZF4, TYW2, TBC1D10B, CYB5A, PKN1, FRG1, ACAA2,
LHPP, FASTK, PUS1, CPAP, FAM110D, VDAC3, CLTA, NABP2, HAX1, SNTB1, GDAP2, FUS, KPNA2, SKP1, ZSCAN32, DHODH, ZFP64, NFX1, PPP1R14B, PSPC1, FBXO21, INTS7, RBMX2, MBD5, NCAPG2,
H2AZ1, EEF1E1, KIF20B, BUB1, PKD2L1, DEGS1, NOL11, FTL, BORCS8, FAIM2, STAMBP, FCN2, MAP7D3, FLOT2, CASP2, INCENP, ANKRD26, FAM66D, TIMP1, RPLP0, NPR2, APP, USP7, ADCK2, SCAF11,
PCOLCE, PNLIP, NUP188, PRRG4, LPA, CENPA, AGFG2, ZDHHC3, KIF2C, TGFBI, TRIM66, PMS2P3, LFNG, HDAC3, TARBP2, FH, SCN1B, PSIP1, KLHDC4, SUMO1, FGFR1, SREBF2, TCP11L1, IFNAR2, YY1AP1,
MAP2K4, CUTC, ZNF639, GAMT, MRPS34, GNG12, CBX8, PRKY, GANAB, PPP4R1, HIF1A, ORC5, CDT1, SLC49A3, TEX41, BCAS3, CHTOP, ARNT, RPN1, LCAT, RANGAP1, PPAN, TBCE, CYP1A2, CDKN2D,
STIM1, CD44, ANGEL2, SETD4, SETD2, FBXO7, MAD2L1, ATP6V0A2, GPATCH3, MIS18A, TKT, CHRD, PIDD1, MCM10, SNRPC, POLR1E, GMPPA, EIF5, RCE1, CENPO, THOC5, NUDT13, RYK, MCMBP, IPCEF1,
PISD, TRAIP, BMP8B, MAGEA11, TADA2A, GLUD2, UTP18, RPAIN, RALGAPB, NUDC, POLR3F, NDUFA8, C1orf174, ENTPD2, GPT, FAM3A, PRSS23, TAF9B, RLIG1, PRDM8, ABI2, GMPS, SNRNP35, DEAF1, TUBA3C

Gene list: INSR knockdown 96h A549
